Gene list: BRD-K49865102_PD-0325901_BT20_3_h_0.04_um
Species: Homo sapiens
Database: Harmonizome dataset LINCS L1000 CMAP Signatures of Differentially Expressed Genes for Small Molecules
Set type: small molecule perturbation
Association: gene-small molecule associations by differential expression of gene following small molecule perturbation
Measurement: gene expression by L1000 assay

Increased expression (13):
AQP1, COL1A1, CPE, CREG1, CYBA, NINJ2, OLFML2B, PLXNC1, PTP4A3, PTPRD, RELN, TCEAL9, UCP2

Decreased expression (15):
- CD9 (CD9 molecule)
- EFEMP1 (EGF-like fibulin extracellular matrix protein 1)
- DUSP4 (dual specificity phosphatase 4)
- CXCL13 (C-X-C motif chemokine ligand 13)
- CAV1 (caveolin 1)
- CFD (complement factor D)
- ALDH1A3 (aldehyde dehydrogenase 1 family member A3)
- SRSF6 (serine and arginine rich splicing factor 6)
- CEACAM6 (CEA cell adhesion molecule 6)
- IER2 (immediate early response 2)
- 1060P11.3
- HOXB2 (homeobox B2)
- PHLDA1 (pleckstrin homology like domain family A member 1)
- FCER1A (Fc epsilon receptor Ia)
- SERPINA5 (serpin family A member 5)
